# GSE220520_5_v_7_ethanol_mouse

Organism: Mus musculus (genes given as human orthologs)
Source: Harmonizome dataset RummaGEO Drug Perturbation Signatures
Set type: drug perturbation
Association: gene-drug perturbation associations by differential expression of gene following drug perturbation
Measurement: gene expression by RNA-seq

wild type pair fed lps replicate liver strain c57bl/6 sex male vs fat1 etoh replicate liver strain c57bl/6 sex male (RummaGEO, )

Increased expression (15):
- ALDH6A1 (aldehyde dehydrogenase 6 family member A1)
- ARHGEF40 (Rho guanine nucleotide exchange factor 40)
- BMP2 (bone morphogenetic protein 2)
- BMP5 (bone morphogenetic protein 5)
- CGNL1 (cingulin like 1)
- DEPTOR (DEP domain containing MTOR interacting protein)
- DSG2 (desmoglein 2)
- L3HYPDH (trans-L-3-hydroxyproline dehydratase)
- NRN1 (neuritin 1)
- PAMR1 (peptidase domain containing associated with muscle regeneration 1)
- PCSK6 (proprotein convertase subtilisin/kexin type 6)
- PRELP (proline and arginine rich end leucine rich repeat protein)
- SEPTIN4 (septin 4)
- SH2D4A (SH2 domain containing 4A)
- VIPR1 (vasoactive intestinal peptide receptor 1)

Decreased expression (1514):
A4GALT AAAS AAK1 ABCA1 ABCA13 ABCD4 ABCE1 ABCF1 ABCF2 ABHD10 ABHD5 ABI2 ACBD3 ACKR1 ACOD1 ACOX2 ACP3 ACVR1B ADAM9 ADAMTS1 ADAMTS12 ADAMTS15 ADAMTS4 ADCY1 ADM2
ADORA2A ADORA2B ADPRH ADRB2 AEN AFDN AFF4 AGAP1 AGFG1 AGTRAP AIMP1 AIMP2 AK6 AKAP12 AKIRIN1 ALDOA ALKBH6 ALOX12 ALOX5AP ALPK1 ALYREF AMN AMPD3 ANAPC16 ANGPT2
ANKRD42 ANKRD49 ANO10 ANP32B ANXA5 AOPEP AP1AR APAF1 APBB3 APCS APEX1 APEX2 APOL6 APOLD1 APPL1 ARF4 ARF6 ARFGAP1 ARFGAP3 ARFIP1 ARFIP2 ARG2 ARHGAP1 ARHGDIA ARHGEF2
ARHGEF5 ARID5A ARIH2 ARK2N ARL1 ARL15 ARL16 ARL2 ARL2BP ARL6 ARMC7 ARMCX5 ARPC1B ARPC3 ARPC5 ARRDC4 ASNS ASPRV1 ASTE1 ASXL1 ATF4 ATG16L2 ATG9B ATN1 ATP6V0A1
ATP6V0A4 ATP6V0C ATP6V0E1 ATP6V1G1 ATXN2L ATXN7L3 B3GALT1 B9D2 BAG3 BAK1 BARX2 BATF BATF2 BBS4 BCL2L1 BCL2L15 BCL2L2 BCL6B BCO1 BECN1 BET1L BHLHA15 BIN1 BIN3 BIRC2
BLZF1 BMI1 BMP8B BMPER BNIP3L BOP1 BPGM BRAF BRD3OS BRD8 BRIX1 BRMS1 BROX BRPF1 BRWD3 BST1 BTBD19 BTC BTF3 BTG3 BYSL C11orf58 C14orf119 C1orf122 C1orf226
C1orf35 C1QTNF6 C20orf204 C21orf91 C2CD5 C5AR1 C7orf25 CA4 CABP5 CADM4 CALB2 CAMKK1 CAPZA1 CARD19 CASKIN2 CAST CASZ1 CBLB CC2D1A CC2D1B CCAR1 CCDC120 CCDC125 CCDC134 CCDC137
CCDC14 CCDC174 CCDC181 CCDC200 CCDC82 CCDC86 CCDC88B CCDC97 CCDC9B CCL19 CCL5 CCNG1 CCNL1 CCNYL1 CCR1 CCRL2 CCT2 CD14 CD200 CD244 CD274 CD28 CD2BP2 CD300LF CD33
CD38 CD40 CD47 CD52 CD63 CD80 CD9 CD93 CDC34 CDC42EP2 CDC42SE1 CDCA4 CDH16 CDH22 CDH3 CDH5 CDIPT CDK16 CDK2AP1 CDK7 CDK9 CDKN1A CDR2L CEBPB CEBPD
CEBPZ CELSR3 CEMIP2 CENPI CENPT CEP170 CEP76 CEP89 CERCAM CERKL CERS3 CERS5 CFAP157 CFAP298 CFAP300 CFAP36 CFAP69 CFL1 CH25H CHCHD4 CHD4 CHI3L1 CHIC2 CHMP4B CHMP4C
CHPF2 CHST11 CIAPIN1 CIDEC CKAP4 CKS1B CLBA1 CLCF1 CLDN14 CLDND1 CLEC4E CLIC1 CLIC4 CLIC5 CLINT1 CLTB CNGA2 CNOT3 CNTRL COBL COG3 COG8 COL13A1 COL4A1 COL4A2
COL9A2 COPG1 COQ8B CORO1A COX10 COX18 COXFA4L3 CPB2 CPD CPLANE2 CPNE8 CPSF2 CRCP CREB3 CREB3L1 CREB5 CRISPLD2 CRYBB3 CSF3R CSGALNACT2 CSNK1E CSTB CTLA4 CTNNBL1 CTPS1
CTSL CTTN CTTNBP2NL CUL1 CUL9 CXCL14 CXCL9 CYB561 CYFIP2 CYP11B2 CYP1B1 CYRIB CYTIP DAP DAPP1 DBN1 DCAF13 DCTN3 DDA1 DDIT3 DDIT4 DDN DDX1 DDX21 DDX24
DDX27 DDX28 DDX39A DDX39B DDX3X DDX46 DDX49 DDX52 DDX56 DEF6 DGAT1 DGKE DHX38 DHX9 DIS3 DKK3 DLGAP4 DMXL2 DNAH17 DNAH2 DNAJA2 DNAJC10 DNAJC18 DNAJC2 DNAJC5
DNM2 DNMT1 DNTTIP1 DOK3 DONSON DOP1A DOT1L DPEP3 DPH3 DPH5 DPM2 DSTN DTNBP1 DTX2 DUSP10 DUSP16 DUSP2 DUSP8 DYNC2I1 EAF1 EAPP EBI3 EBNA1BP2 ECSCR EDA2R
EDN1 EEF1AKMT3 EEF1E1 EFTUD2 EHD2 EID3 EIF1AD EIF2B1 EIF2B2 EIF2B3 EIF2S1 EIF3D EIF3E EIF3F EIF3G EIF3M EIF4A1 EIF4A3 EIF4E EIF4EBP3 EIF4ENIF1 EIF4G3 EIF5 EIF6 ELF3
ELL EMD EME2 EMP1 ENC1 ENPP4 ENTPD7 ENTR1 EOGT EPB41 EPGN EPN2 EPPK1 ERCC5 ERH ERP27 ESAM ESF1 ETF1 ETS2 ETV6 EVA1C EXOC5 EXOG EXOSC1
EXOSC10 EXOSC2 EXOSC4 EXOSC9 EYA3 EZR FAAP20 FAAP24 FABP12 FABP4 FAM107A FAM135A FAM187B FAM204A FAM216A FAM78B FARSA FASTK FASTKD4 FAT1 FBXL19 FBXO28 FBXO4 FCAMR FCER1G
FCF1 FCHSD1 FEM1A FEN1 FEZF1 FFAR2 FGA FGB FGD3 FGG FGL2 FIBP FKBP10 FKBP1A FLNA FLOT2 FMNL1 FMNL2 FN1 FNDC3B FOSL2 FOXD4 FOXK2 FPR2 FST
FSTL1 FTSJ3 FUBP1 FUT2 FXYD5 FYRD1 FYTTD1 G3BP2 G6PD GAB2 GADD45G GAN GAR1 GARIN1A GARS1 GAS2L1 GATA2 GATAD2A GBA1 GDE1 GDPD2 GEMIN6 GET4 GFPT1 GFPT2
GGTA1 GIN1 GINM1 GIPC1 GIT1 GJA1 GJA4 GLA GLIPR2 GLRX GLYR1 GMPS GNA13 GNL1 GNL2 GOLGA5 GOLT1B GORAB GORASP2 GOSR1 GOSR2 GOT1L1 GPATCH4 GPCPD1 GPKOW
GPM6B GPNMB GPR107 GPR171 GPR31 GPR35 GPR83 GPRC5A GPRC5B GPX3 GRB10 GRID2 GRINA GRIPAP1 GRM8 GRN GRWD1 GSDMD GSK3A GTF2A2 GTF2B GTF2E1 GTF2E2 GTF2F1 GTF2F2
GTF3C6 GTPBP6 GZMA GZMB H2AX HARS1 HAVCR2 HCAR2 HCCS HCFC2 HCLS1 HDAC1 HDC HEATR1 HEATR3 HEG1 HESX1 HEXIM1 HIF1A HILPDA HK1 HMCES HMGA2 HMGN2 HMGXB3
HMOX1 HNRNPA1 HNRNPAB HNRNPDL HNRNPH2 HNRNPL HOXB8 HP HPRT1 HPX HRH2 HSH2D HSPA2 HSPB7 IBTK IDO1 IER3 IFRD1 IFT22 IFT38 IFT57 IFT74 IGDCC4 IGF2BP1 IGF2BP2
IGHMBP2 IL10 IL17RA IL18BP IL1R1 IL1R2 IL1RN IL20RB IL33 IL4R IL5 ILF2 IMP4 INAVA INHBB INSC INTS12 INTS5 IQCK IRAK1BP1 IRF7 IRS2 IRX5 ISG15 ISLR2
ITFG2 ITGA2 ITGA4 ITGA5 ITGA7 ITGAM ITGB3 ITM2C ITPA ITPKC ITPRIP JAML JDP2 JMJD1C JMJD6 JPH3 JRK KARS1 KATNB1 KATNBL1 KCNE4 KCNJ8 KCNT2 KCTD1 KCTD10
KCTD13 KCTD17 KCTD18 KCTD19 KCTD3 KCTD5 KDM4A KDM5C KHDRBS1 KIF3B KIF5B KLF2 KLF4 KLHDC10 KLHL2 KLHL6 KPNA1 KPNA2 KPNB1 KRAS KRI1 KRT18 KTN1 LAMA5 LAMTOR3
LATS1 LCN2 LENG1 LENG9 LEPR LIMK1 LIMK2 LINS1 LITAF LLPH LMO4 LOX LPIN3 LRG1 LRP10 LRRC47 LRRC59 LRRC70 LSG1 LSM4 LSM8 LTB4R LTBR LTF LTV1
LURAP1L LVRN LYAR LYSET LYVE1 M6PR MAD1L1 MADCAM1 MAEA MAGED1 MAGOHB MAJIN MAK16 MAMSTR MAP1LC3B MAP2K4 MAP3K6 MAP3K8 MAP4K4 MAPK13 MAPK7 MAPKAPK2 MAPRE1 MARCHF5 MARCKSL1
MARK2 MARK4 MAST2 MAX MBD2 MCAM MCEMP1 MCM6 MCRIP1 MCTP2 MCTS2 MDFI MDM2 MED10 MED13L MED17 MED24 MED7 MEDAG MEF2B MEF2D MEIS3 MELTF METAP2 METTL1
MFAP3 MGARP MGAT5 MICAL1 MKRN1 MLLT1 MLXIPL MMADHC MMP14 MMP24 MMP28 MOK MORC1 MORF4L2 MOSMO MPG MPHOSPH10 MPHOSPH6 MPHOSPH8 MRAP MRPL17 MRPL57 MRPS18B MRPS23 MRTFA
MS4A8 MSTO1 MT3 MT4 MTNR1B MTREX MUTYH MVP MXD1 MXD3 MYBBP1A MYBL1 MYD88 MYEF2 MYO16 MYO19 MYO5A MYOM1 N4BP1 NAA15 NAA20 NAP1L1 NASP NCBP1 NCDN
NCSTN NECAP2 NF1 NFIL3 NFKB2 NFKBIZ NFXL1 NGDN NHP2 NHSL2 NIBAN2 NID1 NIFK NIP7 NIPA2 NIPSNAP2 NKIRAS1 NKTR NKX3-1 NLRP12 NME7 NMI NNMT NOAZFP NOC2L
NOC4L NOD2 NOL10 NOL12 NOL6 NOLC1 NOP14 NOP16 NOP56 NOP58 NOP9 NOS1AP NOS3 NOSTRIN NOTCH4 NOVA1 NPHP1 NPM3 NPY NRBP2 NRG4 NRIP3 NSA2 NSD2 NSF
NSMCE1 NSMCE2 NSRP1 NT5C2 NTMT1 NTS NUBP1 NUBP2 NUCKS1 NUCLEOLIN NUGGC NUMBL NUP205 NUP42 NUP50 NUP88 NUP98 NUPR1 NXT1 OCSTAMP OFD1 OR10J5 ORAI2 ORM1 OSBPL10
OSBPL7 OSMR OTUB1 OXSR1 P3H1 PA2G4 PACS1 PAFAH1B2 PAIP1 PAK2 PALM2AKAP2 PARD3 PARM1 PARP11 PARP4 PAWR PCGF2 PCSK5 PDCD11 PDE12 PDE6D PDGFC PDK4 PDLIM7 PDSS1
PEAR1 PEDS1 PELO PES1 PEX39 PFKP PFN1 PFN2 PGF PGM1 PGM3 PGS1 PHF10 PHF13 PHF20L1 PHF5A PHF6 PHF8 PHGDH PHKG2 PHLDA3 PI15 PIAS2 PICALM PIGW
PIK3C2A PIK3IP1 PIK3R5 PIN1 PIP5K1A PITPNA PIWIL2 PKM PLA2G12A PLA2G7 PLAA PLAC8 PLAUR PLCL1 PLD1 PLEKHA3 PLEKHG2 PLEKHN1 PLIN2 PLP2 PLPP5 PLRG1 PMEPA1 PNN PNO1
PNPLA2 POGLUT2 POLD3 POLE4 POLR1A POLR1E POLR3D POP4 POR POU6F1 PPFIBP1 PPIC PPM1G PPME1 PPP1R11 PPP1R12C PPP1R14B PPP1R18 PPP1R9B PPP2CB PPP2R2A PPP2R5B PPP4R2 PRDM4 PREB
PRELID3B PRG4 PRKAG1 PRKAR1A PRKX PRMT1 PRMT2IP PRMT5 PROCR PRPF3 PRPF31 PRPF38A PRR3 PRSS16 PSEN1 PSMA2 PSMB10 PSMB2 PSMB4 PSMB5 PSMB8 PSMC1 PSMC4 PSMD8 PSME1
PSME3 PSPC1 PSRC1 PSTPIP1 PTGES2 PTPN1 PTPN11 PTPN2 PTPN21 PTRH1 PTRH2 PTX3 PUF60 PUM3 PYCR2 PYM1 QRSL1 QSOX1 R3HCC1 R3HCC1L RAB31 RAB33B RAB34 RAB35 RAB5C
RABGEF1 RAD17 RAD21 RALGAPA2 RALGDS RAMP3 RANBP1 RAP1B RAP1GAP2 RAPGEF2 RAPGEF5 RAPH1 RARS1 RASD1 RASGEF1B RASIP1 RASL10B RASL11A RASSF1 RAVER1 RAX RBBP6 RBM15B RBM25 RBM3
RBM42 RBM8A RBMS1 RBMX2 RCAN1 RCAN2 RCE1 RDH13 REEP2 RELT RETREG1 RFXANK RGCC RHBDD2 RHBDF2 RHNO1 RHOC RHOJ RIC8A RILPL1 RIMS2 RINT1 RIOK3 RIPK3 RLF
RLIM RNF121 RNF185 RNF20 RNF220 RNF25 RNF40 RNMT RNPS1 ROR1 RP9 RPA2 RPAP3 RPF2 RPL10A RPL12 RPL13 RPL15 RPL17 RPL19 RPL27 RPL27A RPL34 RPL7L1 RPP38
RPS13 RPS14 RPS15A RPS6 RPS6KA3 RPS6KA4 RPS9 RPUSD3 RRAS RRP12 RRP7A RSL1D1 RTCA RTN4RL2 RUNX1 RUNX3 RUSC1 S100A11 S100A8 S100PBP SACK1C SACK1E SAMD15 SAMD4B SAMHD1
SAP30BP SART1 SART3 SBNO2 SBSN SCAND1 SCARA5 SCN8A SCRIB SCYL2 SDAD1 SDCBP SDCBP2 SDCCAG8 SDSL SEBOX SEC13 SEC22B SEC23B SEC23IP SEC61G SECISBP2 SELE SELL SELP
SELPLG SEMA3A SEMA3F SEMA4C SEMA6B SENP1 SENP2 SERBP1 SERINC3 SERPINE1 SERTAD1 SESN2 SETD1A SEZ6L2 SF3B3 SF3B4 SF3B5 SFPQ SFR1 SFTPD SFXN3 SGIP1 SGSM3 SH2D4B SH3BGRL3
SH3PXD2B SHANK3 SHISA5 SHKBP1 SIAH1 SIN3B SIRT6 SLAMF1 SLAMF7 SLAMF9 SLBP SLC10A2 SLC10A3 SLC10A6 SLC12A4 SLC13A5 SLC16A3 SLC16A6 SLC25A28 SLC25A51 SLC31A2 SLC35A4 SLC35B1 SLC35E4 SLC35F6
SLC35G2 SLC36A2 SLC36A4 SLC37A3 SLC38A2 SLC39A10 SLC39A14 SLC39A6 SLC39A7 SLC3A2 SLC41A2 SLC52A2 SLC6A8 SLC7A1 SLC7A6 SLCO3A1 SLPI SLX4 SMAP1 SMARCE1 SMIM3 SMIM45 SMOX SMPDL3B SNRNP70
SNRPA1 SNRPF SNU13 SNW1 SNX10 SNX11 SNX17 SNX20 SNX7 SOD2 SPACA4 SPACA6 SPATS2 SPECC1 SPHK1 SPNS1 SPON1 SPPL2A SPRED3 SPRING1 SPSB1 SRGN SRP19 SRP68 SRP72
SRPK1 SRPRA SRPRB SRSF1 SRSF3 SRSF9 SSRP1 SSU72 SSX2IP ST8SIA1 STARD6 STC1 STEAP1 STING1 STRN4 STX11 STX12 STX18 STXBP2 STXBP3 SUCO SUPT20H SYBU SYNPO SYT12
TAB1 TACC2 TACSTD2 TAF1C TAF1D TAF2 TAF9 TAF9B TANK TAP2 TAPBP TARM1 TAX1BP3 TBC1D10B TBC1D8 TBCB TBL1XR1 TBL2 TBPL1 TCEA2 TCHP TCIRG1 TCTN1 TCTN2 TDG
TEAD1 TEAD4 TENM1 TEX15 TFDP1 TFE3 TFPT TG TGFB1I1 TGM2 THAP7 THBD THBS1 THBS4 THUMPD1 TIFA TIGAR TIMELESS TIMM10B TIMM17A TIMM22 TIMP1 TIMP3 TINAGL1 TINF2
TIPARP TLK2 TLNRD1 TM4SF19 TMED5 TMED7 TMED9 TMEM116 TMEM119 TMEM120A TMEM125 TMEM128 TMEM154 TMEM161B TMEM167A TMEM184C TMEM212 TMEM214 TMEM248 TMEM271 TMEM39A TMEM41A TMEM43 TMEM62 TMEM82
TMEM87B TMEM9B TMPRSS15 TMX4 TNFAIP1 TNFAIP3 TNFRSF10B TNFRSF12A TNFRSF1A TNFRSF9 TNFSF9 TNIP1 TNIP2 TNN TOE1 TOMM20 TOX4 TP53RK TP73 TPCN2 TPM4 TPPP3 TPRN TRAF1 TRAF7
TRDMT1 TREM1 TRIB2 TRIM27 TRIM3 TRIM39 TRIM6 TRIM72 TRIP11 TRIP6 TRMT6 TRMT61A TRMU TRNAU1AP TRPM8 TRUB2 TSC22D2 TSC22D4 TSEN54 TSLIG3A TSPAN9 TSPO TSPYL2 TSR1 TSR3
TSSC4 TTC1 TTPAL TTYH1 TUBA8 TUBB3 TUBB4B TUBB6 TULP3 TUSC3 TUT1 TWF2 TXLNA TXNDC11 TXNDC9 TYR TYW2 U2AF1 UBA2 UBA7 UBAP1 UBASH3B UBD UBE2F UBE2G2
UBE2J1 UBE2J2 UBE2Q1 UBE2S UBE2V2 UBIAD1 UBL4A UBR5 UCK2 UFD1 UNC119B UNC45A UNK UPF3B UPP1 USP39 UTP18 UTP4 VAMP2 VAMP5 VAPA VARS1 VASP VAV3 VCAN
VDR VGF VMP1 VOPP1 VPS36 VPS37C VTA1 VWA2 VXN WARS1 WDR12 WDR26 WDR74 WDR77 WHR1 WSB1 WSB2 XPA XPNPEP1 XRN2 XTBD1 YIPF5 YJU2B YRDC ZBTB21
ZBTB32 ZBTB35 ZC3H12A ZC3H13 ZC3H15 ZC3H7A ZCCHC12 ZCCHC9 ZCRB1 ZDBF2 ZDHHC16 ZDHHC20 ZDHHC24 ZDHHC3 ZFPL1 ZFYVE16 ZMAT2 ZMAT3 ZMYND19 ZNF142 ZNF23 ZNF25 ZNF251 ZNF324 ZNF513
ZNF593 ZNF641 ZNF653 ZNF687 ZNF689 ZNF697 ZNF865 ZNG1A ZNRD2 ZNRF1 ZRSR2 ZSCAN22 ZW10 ZWINT

Study: GSE220520
Link: https://rummageo.com/term-search?q=GSE220520
